# GSE213588 8 V 6 TRAMETINIB HUMAN

Organism: Homo sapiens
Source: Enrichr library RummaGEO DrugPerturbations 2025
Set type: genes differentially expressed after treatment with a drug or compound
Resource: https://rummageo.com/

Up-regulated or higher (1632):
PPP1R11, CAMK1D, CDC42EP3, RRP1B, TRERF1, FLNB, SYNM, RASAL2, METRN, JRKL, LRRC73, GNAS, PDLIM7, GATA6, SFRP1, AFAP1, CRYBG1, TSPAN31, CNTNAP3, MYL6B, ALKBH8, SERPINE1, GNG7, SLN, BPHL,
SLC25A37, PTPN13, RTL10, GOLPH3L, TLCD2, RGCC, KIF13A, AKR1C3, TRIB1, CLMB, GAPDH, CD59, TGIF2, GRM8, SPINT1, DNAH9, AEBP1, EIF2AK1, TTLL4, CTSA, EIF3B, LTK, MXRA8, JUP, SMG7,
BCAR1, CHST12, MCCC2, GTF2H2C_2, ABCA1, LPGAT1, DDR1, HSPB3, MYOF, THEM4, VPS39, NCOR2, RIN2, SOX2, GJA3, ALDH1A3, STOML2, RASL11B, PLEKHN1, KRT18, ID1, NBPF4, ZBTB7C, LRRC41, JADE2,
CCDC91, RPLP1, NHERF2, LOXL2, AZIN2, SPA17, TTLL12, COQ8A, HS3ST3A1, MOSPD3, ZNF346, MFAP3, HLA-E, TRIO, LEMD1, MCM3AP, GPX4, PDXK, DOK7, ZCRB1, DGKA, SCRN1, SV2A, SMC5, RIBC1,
SMURF1, DYSF, USP5, CLMP, SAMD5, ELL2, SEMA6B, TRHDE, CHST1, NFIX, EPHX2, SMC1B, PHLDB1, DCUN1D5, RASGRP1, MOG, PSMB8, TPBG, AHCY, ADAM22, FOXP1, GMNN, RAB30, ZNF251, GSTA4,
GAMT, ACP2, MAGED2, BLMH, ZNF398, SLC19A1, POLR3D, PDE1C, ADIPOR2, TMEM177, KICS2, EHMT2, AEBP2, MT1E, MYC, FKBP11, B3GNT7, ZC3H7B, BACE1, SMOC1, SLC33A2, LOC102724428, CLYBL, RHOC, OLIG2,
PRKDC, COPS5, MEIS3, SEPTIN8, HEY1, HBP1, KCNG1, LMBR1, ZBTB10, CDKN2AIP, NEURL2, ARID4B, SEC24D, RTL8B, BCO2, PPM1M, KAT6B, CARD10, TKFC, TBC1D4, TRUB2, ADAM17, DSPP, SPATC1L, JHY,
SIPA1L2, DPYSL4, DDR2, MEX3B, TDRD1, NRP1, HDAC5, FAM90A1, TSPAN5, SRC, ABHD4, UBE4B, BFSP1, LEMD2, PIAS3, FAM171A1, SLC29A2, ADGRL2, SLFN11, PDGFRB, SYTL2, CNPY2, ZNFX1, ERVMER34-1, GABRB1,
RIDA, PALLD, NLRX1, BIN1, NOL4L, ANKS6, KCNN3, PKDCC, PTER, RNF216, VPS51, FGF1, RNF215, HOXB6, NOL8, FGF7, ATF7, CRISPLD2, ERMAP, SMIM19, SMIM21, ACY1, ZNF740, NR3C1, SLC36A4,
GCLC, B4GALT1, MRPL51, PUS7, CDKL5, CCDC74A, CCDC3, STING1, CPNE1, MCRS1, ARG2, BKGD, SPAM1, TDO2, UROS, SERPINA2, ARL4C, FOXO3B, ARHGEF40, SRXN1, TRPC4AP, ZEB1, SERF1B, CDKN2B, LURAP1L,
GPC1, NMRK1, NFE2, SEZ6L2, MRPS18B, CFH, YBEY, FAM13C, MLLT11, SUSD4, PCYT1B, HLA-DPA1, ETFRF1, MAGED1, ZNF391, SOX5, ZBTB21, YBX3, TNFAIP2, LRCH3, BACH2, NFATC2, BCKDHA, NAIP, SMIM14,
SOX12, AOAH, HLA-B, CNOT12, ADIG, USP13, COL22A1, ELFN2, OTOGL, PSMB9, COL12A1, ERGIC2, SIK2, ZER1, RFTN2, NES, RGPD1, ST13, CLTCL1, CDKN2A, IDE, RBMS2, CWC15, EXOSC3, CSTPP1,
FKBP9, ELMOD1, XBP1, PRKCA, TPI1, SLC35H1, FRMD5, DYNLT2B, SOX4, RASIP1, VSIG10, RAPGEF2, TRAPPC6A, ALDH5A1, UBAP2, DCTN1, TSTD2, TRIM2, TNIP1, JARID2, ALCAM, RNF44, CTSO, TP53, LZTS1,
MRPS6, PJA2, CNTNAP1, RNF214, ATRX, FHDC1, LRRC61, CALD1, NCOA3, GRIK5, CDC42EP5, SCUBE1, PBXIP1, PKNOX2, SMAD1, CYB561, LZTS3, SNRPN, GPR153, ARHGEF3, MBD5, LHX6, REXO2, DKK3, SEMA3B,
COL5A2, PCMTD2, ORAI2, FKBP10, GLB1L, MARCKSL1, TASP1, SIGMAR1, KRT80, HTR2C, OBSL1, SPAG16, MX2, VPS52, MICU3, PHF20, ASB13, SLITRK6, THY1, FUOM, MED16, OLFML2B, LHPP, C8orf33, CA12,
CUL5, ADAMTS2, RGS3, IGFBP5, RPP25L, MAP3K14, APP, SORBS3, RHOU, RFX5, P3H2, EGFR, SLC50A1, COPZ2, SPRYD4, ANXA3, KANSL3, GLI2, H1-0, IGFBP6, BCL9L, DENND3, NOP2, OAF, GOSR1,
SRRM3, LRRC24, AGPAT5, ZNF282, PRKAB2, USP34, DLX5, PCSK6, B3GAT3, TMEM218, YIPF2, CORIN, FSCN1, ABCF2, NBPF10, DMTN, CD163L1, FOXK1, LRRC75B, TRIM16, HSD17B8, MATN2, TRAF4, IQCJ-SCHIP1, HOMER2,
ABCC1, ARID2, TCAF2, PAPOLG, CSRNP1, PLCE1, TXNDC5, AGRN, HLA-DMA, GBP2, ZBTB5, MYO1E, SDC4, KRT8, SIL1, ZHX3, SREBF1, G6PC3, TBX18, NFX1, CHST7, H2BC12, TRPM8, COX19, ADPRHL1,
TSKU, KAZALD1, PCDH9, GLIS3, CCDC90B, EPHB3, IL18, LRFN5, SEMA3E, ALDH3A2, ABCB1, TLR3, MUSK, ACAN, IFFO2, GRHPR, DIS3, CARD16, KDM4A, ICAM5, PTPRZ1, ITPA, YAE1, SLC25A10, ALDH1L2,
ZNF518A, PTK2B, SPTBN2, PHLDA3, PITPNM2, KCTD14, TMEM184A, SECISBP2, PRSS33, PPFIBP1, PMS2, ZBTB22, CHI3L2, KLHL4, SERPINA5, PCDH1, TIAM1, NUB1, SLPI, CELSR2, ATF6B, TMEM42, NME5, KIAA1755, TXNIP,
AMOTL2, SCARA3, PGM3, NPTXR, SMIM29, LOXL3, MANBAL, CHST3, MT1A, FLVCR2, FNDC3B, UBE2H, SEMA7A, GPX7, DEPP1, PSPH, PRICKLE2, METTL1, MB21D2, CTDSP2, ANKS1A, PSME4, UBTF, RAB40B, FAM43B,
BRD2, NLN, BICRAL, PYCR1, RUSF1, NXPE3, RARG, ETV6, PIK3R1, THADA, HEG1, NOL6, PKP3, IFT74, SPNS1, CRACR2A, RUNX2, VASN, ZBTB44, PTPRB, ENTPD7, ZNF618, GDF11, SH3BGRL, PIGT,
PCMTD1, TFPI, CCN2, CST3, DYRK2, SKIL, SDC1, SEC14L2, BMERB1, SEPTIN5, SULF2, FBXW8, ZW10, NKX2-1, COL9A3, CUBN, SLC35G2, TPST2, LAMB1, UBL4A, NACA, ARL2, TRPV2, CLU, SLC27A4,
SERPINB1, CCDC97, POGLUT3, LARS1, RRBP1, BTBD3, PRKG1, PRAG1, STX10, ARHGAP1, PRKX, GSR, TAB1, LRRC23, NTN4, SEMA3C, TAF11, EIF3C, AGBL5, VEGFC, IVD, MAGEC2, DNAH5, PLXNB1, ACOT8,
TMEM47, PDLIM1, ARHGEF25, ZNF517, KCNE4, ETS2, PDZD4, GPR176, MAP1B, PCYOX1L, PHKA2, SLC16A1, POLR1D, CRYAB, DUSP8, BACC1, DDX6, PPM1E, TJP2, SYNJ2, NDUFS2, MTSS2, MCF2L, KREMEN1, TMEM39B,
DOCK10, CNPY4, IL11RA, TUBB2B, KMT2A, ARCN1, MELTF, UBA7, ASXL1, SH2D4A, NQO1, PLPP7, PDLIM4, P4HTM, PTPRR, PNRC1, COQ4, PACSIN3, PHACTR1, WDR45, RHOB, SEMA4B, TPPP3, SNX33, GALP,
P3H3, FGD4, WASF1, DIRAS1, SMARCD3, PFN2, PIBF1, FAM53C, CREB5, MMP28, SAMD11, ARHGEF37, DCAF12, SPACA9, PLOD2, COL6A2, ZNF837, S100A4, ATN1, C2orf68, MYH9, ZNF512, FNDC4, GLI3, HECW2,
ANAPC16, WWP2, DISP1, DHH, S100A3, HCN2, ANK3, ANP32B, EPS8L2, LGR4, ZSWIM5, FLRT3, GULP1, TRIM24, LAPTM5, CMBL, MARCHF9, PIGQ, IPO8, DCAF10, AZGP1, EBF3, RBM7, ST6GAL1, INPP5J,
NGEF, AOPEP, PRDX2, GNE, SMN2, KIAA1671, MEF2C, RTN2, P2RX5, TNPO3, SH3KBP1, FLRT1, CHADL, ITPRIPL1, PGLS, C12orf57, TCEA3, RAB31, MRPS33, CD74, DENND11, CAND1, OXCT1, METTL27, PCBP2,
TOP1MT, MYH7, ARSD, PTGFR, ADAP1, PTK7, BCDIN3D, NICN1, MINDY1, SRFBP1, LRP6, CHLSN, PLSCR3, CD302, GLCE, NFKBIA, TCF7L2, KLF5, NIPSNAP1, ARSA, FGF5, SCRN2, RB1CC1, PBX1, NME3,
LOXL4, SIAE, GTF2IRD2B, SELPLG, DNPH1, TENM3, DLX6, SERAC1, MAVS, ETS1, LYRM9, ATOH8, ESPN, ZNF595, RNF114, ZBTB26, FAM3A, JAM3, NBPF6, C7orf57, MYH14, CSRP2, VIRMA, AIM2, SLC7A11,
PANX2, OCIAD2, ULK1, GCNT1, PEDS1, WIPI2, ZKSCAN8, FBXL3, CREBL2, SLC38A2, S100A10, SLCO5A1, DSTN, CHST11, PI4KB, JMY, SMARCB1, PHF3, MLST8, ATP5MC2, TTC12, KDM5A, HHIPL2, MXD4, GIT1,
BIRC2, SLC39A14, PPP2R2A, FOXF2, CYP26B1, KLHL13, COL6A1, STARD13, PORCN, PLEKHB1, SNX21, GLIPR2, INTS13, C12orf60, NEXN, DXO, SCARF2, NRIP1, DNAJC30, TMEM43, LTBP1, STEAP3, HOXB9, TULP3, COLEC10,
ENC1, ABCB4, CEP164, FGF13, ZNF76, USP42, PDLIM3, ATP2B4, ZNF554, KIAA0513, KCNMA1, ZNF185, PGM2L1, NQO2, SLC6A6, FKBP4, PSD4, SLU7, CDYL2, CXXC5, AMMECR1, TRPS1, ARHGAP22, DIXDC1, TCN2,
GSTM1, PHF21A, UBE4A, RDX, RHOBTB1, TMEM154, ZNF775, NEK9, MAN2B2, CREB3L1, PSMG3, CTSF, SORBS2, STXBP6, FGFR1OP2, FAM149B1, ASPH, SLC2A10, ACTR1B, ARHGAP26, DLX2, ZNF287, MYORG, TMEM63C, ISG15,
DNAJC22, EPB41L1, EPHA2, ERCC6L2, UNC93B1, CLDN4, TNS3, KRCC1, ERBB3, NRP2, RNF150, BORCS5, MEGF9, SCARB1, KMT2E, DCP1B, PDGFC, SLC2A1, APOBEC3G, TBC1D25, ACAD10, SELENOP, LPIN1, MICAL2, CHPF2,
NRSN2, EGFL7, ICA1, ATP1B1, LARP6, LOXL1, COL11A1, PTGES, RGS16, HOXC8, SLC16A4, SDC2, CENPV, SLC5A3, SEC14L3, SLC35F1, KAT14, AKR1B1, COL5A1, SIX4, GFPT2, NFATC4, NAA80, PLIN2, ALG3,
ZNF212, CFAP68, NCDN, ARSI, RRAS, ZIC2, MAML2, NCBP2, MEX3A, MYLK, RNASEH2A, HACD2, HLA-DMB, B9D1, EWSR1, BCL2L11, WDR4, EIF6, TTC3, ZNF33A, ZNF384, SENP8, HOXB2, ASPHD1, KIAA1217,
SLC27A5, F2R, DNAI4, CUX1, EDC3, TTLL1, UBAP2L, SHISA2, GRB10, DNM1L, CHPF, IFI30, PELI1, PTHLH, ACP6, POLR3H, LIMK2, ABRAXAS1, TARBP2, CDK5, URM1, EPDR1, PEX6, DGAT2, CDH6,
PYGB, ZNF358, FAM234A, GSTZ1, SQSTM1, IMPDH1, SOX13, ZKSCAN1, EPHB4, LRRC15, MMAB, TMEM161A, PLCD1, PRDM11, FBLN7, ATF7IP, TMOD1, SLC2A12, SEL1L3, DISP2, NT5M, WNT10B, CKB, KALRN, FSTL3,
POU6F1, NALF1, BTG4, CASQ1, PIK3IP1, VAMP8, VPS26B, ZNF3, HSD17B4, KBTBD6, CUEDC2, PLA2G4A, APOBEC3F, PRMT2, TNFRSF1A, CLCF1, RBM20, SLC48A1, TP53INP1, TMEM14C, ANKFN1, LMF1, THNSL1, PDCD4, BCL2L13,
CHD4, TRMO, SH3BP5L, RXYLT1, PIK3R2, NDUFAF3, PKIG, KLF3, NGFR, COPG2, CD96, DENND5A, GOLM1, CELSR3, ADAMTS16, MEN1, ADAMTS15, FOXC1, NDUFV3, ATF3, H6PD, TGFB1, PLPPR2, DUSP10, COPS7A,
LIMCH1, ZNF608, KLC4, HYOU1, SYNPO, PFKL, EGF, FUBP1, CDC37L1, SHROOM1, AMIGO2, PLEKHG5, TFR2, NUTM2D, TCTN1, PROC, TIMM8B, PLXNB2, P2RX6, PDGFB, RXRA, SH3PXD2A, C22orf23, TBXA2R, CAMKK1,
SLC16A9, HINFP, SOBP, OPRD1, SARDH, ANXA1, NR0B1, AIF1L, SMAD7, NDRG4, BABAM2, EXOC4, GATD3, WDR77, PLD3, SELENOH, EFNB3, ANKRD13B, GPRC5A, GLMN, RHBDD3, PMEPA1, JPH1, SPOCK1, PDE4DIP,
MICALL1, HIBADH, KCNC3, BCAM, ADARB1, TAPBP, LPCAT3, PCOLCE2, ACSS1, L3HYPDH, GTF3C1, SCAMP4, HM13, FZD2, ZFPM1, GLIS2, SSBP2, GPR15, FBN1, BRPF3, KIF26B, PLP1, ERRFI1, JMJD8, CD151,
TRAP1, NDRG3, NFRKB, ARL4D, TWNK, GNG4, NKAPD1, CDH2, ZMYM2, SSBP1, POFUT2, METAP1, H2AC6, B4GALT7, MN1, DRD2, KIRREL3, CDKN1B, AKAP12, KIZ, IFT172, NAAA, EIF3H, ZNF385A, LIF,
CNKSR3, SIX5, BTN3A3, SNAI1, XPO5, HIP1, MED17, KLHL5, RANBP17, DNPEP, ARHGAP23, CFAP418, REEP6, SFPQ, TMEM67, ACTR3B, KSR1, TBX3, SLC46A1, CDH13, NECAP1, MAP3K13, IFT140, ARHGEF19, UNC13D,
ADAMTSL1, FERMT3, ADGRL1, UBE2D1, SRD5A1, RPRD2, PRSS23, BBOF1, PTPRF, TMEM8B, EPHX1, KSR2, MAP4, VGLL4, PCDH18, NINJ1, CEMIP, DCLK2, SMOX, COL1A1, BBS1, DACT1, SCAF11, CXorf38, TMEM134,
CNOT4, NREP, PREX1, VAMP5, ABLIM3, C1orf198, DTX3, CDC42EP4, SARM1, SLC29A4, RASA4, GATAD1, SPSB2, FAM78B, LCTL, TLE3, SLC44A5, DNTTIP1, DCAKD, PPP2R1B, DESI2, LOC102724560, TUFT1, MTURN, ERI3,
TTC17, TMEM59L, DNM1, FGFR3, KDELR3, B3GALT6, PCDH20, CITED1, ZBTB12, WNK1, ATXN1, IL6R, BTBD2, AJUBA, DUSP16, IFITM3, SNAI2, METTL25B, GABARAPL1, SNRPC, DENND2B, TRIP6, MACROD1, KDM1B, HMBS,
NECAB3, U2AF1, PGM5, ASIC1, COPZ1, EFNB2, TMEM132A, ZNF365, TAGLN2, KRT32, SERPINB6, SYPL2, XPO6, CDC42EP1, ALDH3B1, EPS8, ZFPL1, P3H4, PTMS, RAC2, C2CD2, RASL10B, ARL10, RNF157, ACSL1,
ABHD14B, MDK, PITPNM1, FKBP5, COL8A1, TNNT1, AKR1B15, PRAF2, RNF217, SRPK2, PCOLCE, GTF2I, MAF, LGALS12, ITPR2, ATP10D, STT3A, FRMD3, CSF1, DAGLA, IQSEC1, CBX6, PEX10, EPOP, H2BC5,
MSN, GPX3, SUMF2, CLCN4, KATNIP, MYO18A, PAQR5, GTF2IRD1, BMP1, NRBP1, MOK, ID3, ANXA2, PSD3, TGM2, SPRYD3, FOLR2, HEBP2, SLC16A5, PHLDB2, ZNF207, CCNT1, VARS1, GRAMD2B, TMEM129,
MED21, CCDC8, CDK14, TMC7, SPATA17, APOL6, ZDHHC4, KCNN4, ATG10, INAFM1, PLD6, POFUT1, HOXC11, GUCY1A2, EFNA1, EDIL3, H3C7, SETD7, TATDN1, TMTC2, ITGA5, PLPP1, SEC61B, PARP12, TGFB2,
NACAD, DGLUCY, VCAN, DDX47, SLC22A4, AGPAT3, RASSF8, STMP1, SOD3, CFAP263, FBXW4, CCN5, RIMS3, MAP9, ZNF827, ZNF425, HLA-DRA, RCC1L, FAHD2A, GMPR, MAST4, SPESP1, HSPB1, SH3BP4, EHBP1,
YPEL2, ARFGAP2, LMNA, SESN3, MANSC1, ATG9A, RAD50, NR1D2, FBXO17, LRRTM2, CERCAM, ST20-MTHFS, CCL2, EMC2, PLAT, ANKRD7, CADPS, EVA1A, SHISAL1, TM9SF4, IL1B, RING1, KRABD3, PEX5, RXRB,
CIDEB, PLAG1, EMG1, PSMG4, INTS8, LTBR, REPS2, MYRF, RAB7B, BCAT1, UNC5C, PDE5A, DYRK1B, ITGA2, MIA3, SOAT1, IER3, PPIF, ACOT13, PIGO, BCL9, SRI, JUN, NMNAT1, ETFB,
PODXL, SLC45A1, RGS8, LANCL2, CNN3, PLEKHG1, LAMA2, GPC6, CLIP3, NFYA, FOXJ2, ORMDL3, SCUBE3, THRA, COL24A1, ZP3, NID1, B4GALNT4, PRSS12, PCSK1N, TIMCC, UBA1, BEND6, CPA4, SLC25A23,
TMPRSS4, PTP4A3, SIPA1L1, SIDT2, ZMYM5, PLTP, CMTM8, TRAF1, LMCD1, KMT2C, PRELP, FN1, RBM10, NIPAL2, GANAB, ITGAV, WBP1, STON1, DNAL4, EIF4B, SLC43A2, RCN3, DCBLD1, VAX1, MFAP2,
FADS2, PYCR3, AKAP6, STK38L, MACIR, FMNL3, AP2M1, BBS2, TREX1, PIP5K1C, B4GALNT3, GEMIN8, GNAZ, LRRCC1, SCG5, ZMIZ1, CBY1, COMT, PRDX1, RNF128, C11orf71, DLGAP4, HLA-DRB3, MED20, PAPSS1,
CCDC169, ZBED1, DHRS3, ZKSCAN2, CCDC181, TMEM178B, CHSY3, RHBDL3, ADAMTSL4, DET1, NDRG1, NUDT18, ZYX, KYAT1, PFDN6, GADD45B, TOMM34, ZNF69, RGS14, GPAT3, NFIL3, ZDHHC2, MORN1, BMF, ADAMTS7,
SINHCAF, ZC3H6, SYNGR1, VPS11, SYBU, ERGIC1, SMAD3, DDIT4, NDUFA9, FAM169A, RFX7, ERBB2, ARB2A, RWDD2B, DMRTA1, ARL15, THOC2, ADGRA2, MRTFA, VCL, ARID5B, SLC12A8, HOXB4, TRIM56, MDH2,
MCAM, COL18A1, CUEDC1, MLF2, EXOC2, MMP11, ETNK2, GAA, B3GNT5, ARF5, SNX13, AP3S2, ABHD12, MLLT3, SDK1, PRUNE1, BMP6, HDAC9, OPN4, STX5, TUBA4A, GBE1, AKAP9, ABHD16A, SLC13A3,
SLC6A9, CCDC77, DBNDD1, SLC35B3, SLC35E2B, MID1IP1, MEPCE, SIK3, TCTA, CGREF1, SVIL, SRPRA, TTPAL, TRMT2A, ANK1, FAHD2B, GPR162, DEAF1, TUBA1A, ABCB9, SAYSD1, PIGU, ING4, SUFU, BAG2,
ATG13, GTPBP6, ULK2, GALNT15, CDK13, TXNRD1, PCYT1A, ACSM4, CCDC92, EEF1AKMT4, KLHDC3, ZNF784, MGP, STC2, GPAT2, ARMC9, TKT, EMILIN1, FOXD3, FOXO3, SLC25A6, FLT1, ZNF367, C5orf15, AKAP13,
KLHL9, MPLKIP, SNX16, PHB2, CDK18, S100A1, IL1RAPL1

Down-regulated or lower (1273):
RNF6, HDAC4, GPX1, ABRACL, PHLDA1, NPLOC4, ECHDC3, MLXIPL, CENPU, CCNB2, SFMBT1, ERP29, ARHGAP12, DHCR24, GSPT2, EPAS1, PCDHGA11, IL1RAP, LMTK1, KIF22, RASGRF1, SHFL, KIF4A, FOSL1, CEP97,
LITAF, FOS, ESRRA, PTPN9, SH3TC2, SKA1, STK26, SPRY2, SH3GLB2, WDR81, PCLAF, STK10, PSMC5, NAGK, CCR1, RAPGEF1, MAP1S, DCT, PPP6R3, RASD2, FN3KRP, ZNF699, VLDLR, SEMA6A, SHC1,
DCLRE1B, ATP6V1D, NHLRC3, BACE2, STK39, SKA2, IGSF3, SPHK1, LZTS1, RETSAT, TONSL, ZZEF1, FCMR, CLSPN, CDKN3, MTMR4, MLPH, F8A1, BCL2L12, ID2, BRCA2, MFSD12, MMP12, ANKRD44, NFKBIZ,
WSCD1, HEXB, NDUFA10, ZWINT, MVP, HES6, STXBP2, GXYLT1, KIF14, INPP4B, SPC25, GPM6B, MRAS, HDLBP, SLC24A5, FZD7, SSBP4, ATP13A2, TOLLIP, INCENP, ID4, IFT54, ADD1, TGFBR3, ACOX1,
SLC16A6, FANCM, CEP112, MAP3K3, GRB2, CORO1C, CDC6, DNAJC16, ITPRID2, BAIAP2, KIF11, POLR2B, CSNK1D, CCNE2, GPAT4, INPP5F, ZFYVE16, CYTH1, HIGD1A, ANKRD9, STK17B, MCM6, NAV3, PSMC4, BCAS3,
PNLIPRP3, C1orf115, ASPM, MLANA, SLC18B1, PLEKHA2, CENPL, CUL4A, ILKAP, MGLL, UBE2C, TEDC1, CPEB2, STIL, SPRED2, CCDC137, NCAPG2, MCM8, SNX30, FAM111B, SAMD4A, NCEH1, XKR8, KLF6, RANGAP1,
BICC1, ADAM23, TSPEAR, LHFPL6, EVI2B, SLC1A4, GINS1, CCDC171, SLC38A1, RASSF7, MAD1L1, IER5, RNF144A, IDH3A, NHSL1, SLC20A1, MREG, CARHSP1, GPS1, GATA4, AP2A1, PLAAT3, ELOVL7, HEY2, DCAF15,
DPP9, IGFBP3, ZNF317, BAMBI, LPXN, MAPK4, KHSRP, TRADD, MSANTD3-TMEFF1, CYB5B, ELOVL6, BASP1, ISG20, NAT8, COBLL1, RNASEH2A, ATP5PD, LRCH1, DNAJA4, ALG8, GATAD2A, TTF2, SH3TC1, PARP1, MELK,
WDHD1, C18orf54, DSCC1, SLC25A24, STOM, ANKRD54, KIF5B, FRMD4B, MAP7, ZNF35, PLBD2, MRPS2, DNAJB1, PRADC1, CABLES2, LINGO1, MYEF2, MMP14, CIMIP2C, TACC1, SUPT16H, USP7, APEH, PSRC1, HIRIP3,
PPP1R9B, CADM4, FYCO1, GPR143, TRIP10, LXN, TCF19, LEPROT, PFN1, ITPKB, UQCRC2, KIAA1549L, RNF168, GLE1, ZNF266, MGRN1, PLAUR, DYRK3, CNPPD1, NEU3, NETO2, FARP2, PSMC3IP, FLRT2, KPNA2,
ATP6AP1, BRI3BP, RASA3, OLFM1, SLC43A3, REV3L, GPR137B, MRPL38, IL16, SYTL4, WASF3, SUSD6, E2F2, VAT1, MYBL2, TIMM22, MICOS10-NBL1, FYN, RND3, NELFB, HEXIM1, DDI2, TUBB6, KBTBD11, SHTN1,
TCF7L1, PATL1, TDRD3, IFNGR2, SPECC1, CDK11A, MYH10, DAAM2, MEGF6, MAD2L1, FMNL3, DBNDD2, NEDD1, CENPO, NLGN4Y, MRC2, LONP2, CTBP2, PDK2, ACOT7, HAUS8, PLSCR1, SAE1, TMEM147, ARFGEF2,
NUP58, HSBP1L1, CDCA5, ETV4, TM4SF1, TPM1, ERCC6L, CEP135, ARHGAP45, ATP6V0D1, KIF16B, N4BP3, SALL1, MCRIP2, UGT2B7, CA8, PPFIA1, CAMSAP1, SLAMF9, EXOSC6, HSPA8, PLK4, MAP3K6, ATP1A4, RCC2,
GNPDA1, GOLGA7B, POLD1, FAM241B, ECM1, PFKFB2, BEST1, MTMR6, RAB33A, PLXNC1, LRRC47, SYTL5, LGALS3, PRXL2A, SH3PXD2B, CEP170, ZFP91, DEPDC1, EXOSC9, TUBG1, ATP1B3, PLK1, B3GAT1, CANT1, TMPO,
VPS53, RPS6KA4, C19orf47, AP5B1, AHSA1, CEP131, DAB2IP, AP1S2, HNRNPUL1, STX17, PRPF8, USB1, NIBAN1, FRMD6, LRIG1, SHCBP1, KIFC1, ITM2A, OXLD1, KIFC3, SNX24, KIF2C, ARMCX3, BUB1, PGAM5,
NAP1L4, KCNAB2, TUBB4B, VDR, FAM168A, RFC4, ATAD2, ARFGEF3, RRP36, EEPD1, PAX3, AP1M1, RAB20, UHRF1, FAM111A, ISM1, PABIR2, SCD5, SGO1, EPS8L1, RNASEK, VPS18, HSPA1A, THBS2, TSHZ3,
LRRC45, HSP90AA1, MCOLN1, ITGA7, PGAP6, BABAM1, NAV2, CCL28, GNA13, SEMA4C, EXO1, TRIB2, DIAPH2, CPEB1, CIP2A, TNFRSF14, RUSC1, PLK3, MYO6, RGMB, HELLS, NCAPG, GPRIN1, CCND1, ADAMTS1,
CCNB1, MNS1, TSPAN14, ACD, TBX2, NHERF1, RAB27A, YIPF1, TRIM33, GOLGA1, SAAL1, RMI2, GDF15, EXOSC8, EEA1, KLHL36, CARS2, HAPLN3, TANK, NFIB, MITF, STX2, RNF182, BRCA1, SLC27A3,
SKI, CDC25A, SLC38A10, ORC6, TFPT, GIT2, CARD14, RACGAP1, ICMT, HASPIN, PXDN, KAT2B, MPG, EFNA5, PDE4D, IGSF8, LLGL2, LMNB1, EFL1, TAFA5, NUDC, BHLHE40, RFC3, MSH2, MTUS1,
ZNF773, PDE4B, LIN54, STAT1, TANC1, RPL9, MYO5A, SNTB1, TRIM3, MIS18BP1, SACK1D, TUBB3, PRC1, AURKA, LATS2, CNEP1R1, SLC25A19, UGCG, AKT1, DNAJC9, KCP, GLOD4, ABR, WWC1, NFATC1,
USP54, CDK17, DAB2, TAF7, IQGAP3, C14orf132, UBASH3B, ENO2, STAM, PKMYT1, RECQL4, PLCB3, HSD17B1, JMJD6, SH2B3, PAQR4, DCLRE1C, SPRED1, PID1, XPNPEP1, PELP1, SFT2D2, RASSF3, ARPC5L, SDF2L1,
PKN3, STK40, CXCL1, NSMCE4A, MOCOS, BAX, ATAD3A, GPN3, PPP1R12C, GREB1, MCM3, RAB8A, HACL2, TMEM229B, USP6NL, RBPMS, EN1, MFN2, PLEKHG3, RAD54L, GPR161, ESPL1, WDR62, RASEF, EIF1AD,
RAD51AP1, BUB1B, ARHGEF11, TRIM51, ACSL3, RHOJ, FBXL7, RNF4, NAB2, NEK2, RCHY1, USP32, TRIM36, LYSET, MCM7, FIRRM, PGAP4, FNIP2, CDK1, SLC49A3, SDC3, SLCO4A1, CD68, SORBS1, ANKFY1,
ADRA2C, DHCR7, ABCB5, RHOBTB2, SAP30BP, FZD9, USF2, NBPF1, CHMP6, CSTB, NUDT9, TFF3, DCK, CTSL, INHBA, RPS6KA5, SMPD1, MSANTD3, PPP5C, TCIRG1, PTBP1, PRG2, ADCY1, ATP2A3, H2AZ1,
MYBL1, PROSER2, CYSTM1, SNTB2, SLC6A17, RAD23A, CDC20, SLC67A1, CYFIP2, ATOX1, GEMIN4, SLC12A7, GABRA5, FANCI, WDFY1, TFRC, PDZD2, TGFBR1, RAD18, CSRP1, RELT, GINS2, ROCK1, ARHGAP21, AVPI1,
LIN9, CEP55, MCM5, CENPA, CTTN, SERPINB8, GCH1, GABRB3, CCN3, CLTB, PLP2, CTNNB1, GRK6, LIMA1, PPFIBP2, SNPH, ABCD1, BIN3, MOAP1, SHB, FCHSD2, SMARCD2, PCBD1, FN3K, TBC1D2,
BFAR, RFWD3, RETREG1, LACC1, PER3, TOX4, BCL2, VANGL1, PPP1R26, POLR1A, TPCN1, SLTM, GOLT1A, SLC39A8, FIGNL1, PTPMT1, NEDD4L, TPM3, AP3D1, SEPTIN11, PPP4R1, CCNA2, WIPI1, TMEM33, LMNB2,
TCHP, SSU72, PLEKHM2, ZNF559, SPRING1, DHX33, HJURP, OAS3, CENPN, MECOM, SLC5A4, TTK, LRIF1, OSBPL8, SLC7A4, RCBTB2, ETV5, SPIN4, CTSZ, SKAP2, GRN, CENPE, TFDP1, IQGAP1, CTDP1,
PPIH, DDAH1, PTPRM, SERPINB2, KCTD2, CAPZB, CYBA, EXOC7, MCUB, RIPK4, DNMT1, TDRD7, H2AJ, LONRF3, CHAMP1, PRXL2B, ECT2, NIN, IFI6, RABL6, DKK1, SMTN, GDE1, SOCS3, VEPH1,
E2F1, CDC42BPB, TMX4, C10orf90, HSPA2, KCTD12, SNX9, SNCA, UBALD2, TOM1, NUP85, TPD52, DYNC2I2, SDCBP, MAPKAPK3, ATP6V0C, ITGB1BP1, ZNF320, PPM1H, CAPN3, SLF2, CPQ, UBR7, GAS2L3, PLCB1,
COL5A3, U2AF2, KIF15, FGFR1, KAZN, EPB41L3, ARL13B, BAHCC1, AFF3, FBXO32, PSMD12, UNK, GYPC, EPHA4, WDR76, FXYD5, PARD6G, GNG12, CTDSPL, GPNMB, BRIP1, ZEB2, POLE, TEX2, BIRC5,
PLEKHO1, EXOC6, TOR4A, MINDY2, GPD2, MCM4, PLXNA1, SLC25A15, ARAP1, XRCC1, CHURC1-FNTB, ACTN1, C2CD3, NUF2, TBC1D16, EGFL7, ZNF845, FRMD4A, FBXW2, DUSP3, DUSP9, CCP110, ABL2, TEX30, RAB38,
GAB2, DCAF7, VAC14, TRIP13, SLC39A6, TOPBP1, COPS8, SLC25A39, CLPB, CHL1, ANKRD28, CDKN2C, TACC3, MGAT5B, FMNL2, CEP128, PAPSS2, NUP93, CCND3, CHKA, THRAP3, SMIM10, ERP44, C4orf46, MBOAT2,
SGK1, ST3GAL5, NPC2, CHAF1A, TMEM138, MON1B, GLUL, PTH2R, LEF1, ARSG, POU3F2, PPIP5K2, ASAH1, ARRB1, RGS12, CTSH, SOAT1, UVRAG, COMMD4, MALT1, SPIRE1, LAMA4, ADAM11, ITGA6, NEFL,
APOLD1, OGFRL1, ACYP1, ESCO2, CORO7-PAM16, HELZ, AURKB, CELF2, NCALD, GALE, THOP1, PHF19, TGIF1, MIS18A, NIBAN2, TRIM65, PMP2, NPTX2, BLM, PDP2, CPT1A, FAXC, APBB1, TSEN54, DIPK1B,
BARD1, RRM2, SESTD1, DDX39A, KIF23, KIT, GAK, RRM1, PCNA, AARS1, TLNRD1, DIAPH3, LRPAP1, SC5D, FLVCR1, GALNT3, DROSHA, EMSY, STOX2, NSD2, MMS22L, EHD3, PTGS2, BCL7A, PRR11,
SKA3, RER1, SGO2, MYO1E, UNC13D, GPR85, COA4, MAD2L1BP, KNL1, LETM1, E2F8, HNRNPF, RBMS1, STXBP1, EGR3, MEST, ERO1A, AEN, FARP1, ZNF503, DEXI, EMP1, SUDS3, GSTO1, RAD51,
PRKAR1A, NEMP1, PDE10A, CDCA8, STMN1, MEX3C, CERS6, PITPNC1, RAB6B, GK, ZNF772, GIPC1, AP1S3, CHST6, EEIG2, PPARGC1A, PAG1, MMP2, CXXC1, NBPF3, CACNA1E, IRX3, FRRS1, EMP3, OSMR,
CDK2, CDKN2D, KMT5A, SERINC5, TEAD1, SOCS4, PLEKHB2, ADGRG6, NRIP3, SEPHS2, CDT1, MPV17L2, CD63, HSPH1, KCTD15, FBXO5, RNF144B, PARP2, TTC39C, SHROOM2, EMILIN2, EIF3G, RNPEPL1, NCAPH, RBM3,
PTTG1, NCLN, KIF1C, BIRC7, WBP2, LRRK2, STARD4, RAD51D, CENPK, NDN, ANXA6, ITGB3, ASF1B, PGM1, NPC1, TYR, SELENON, DEPDC1B, SIRPA, MICB, AK3, SH3BP5, EZR, RIPK2, SPATA2,
TP53INP2, PROSER1, NDC80, FNDC3A, CLSTN1, MFSD11, KNSTRN, RABEP2, MVD, MBNL3, NUP210, TYMS, PROS1, CKS1B, TK1, RENBP, VRK1, MORC4, HIF1A, KCNH8, PALM2AKAP2, RAB33B, TNFRSF19, AXIN2, TIMM50,
THEM6, MYO9B, UNG, TTYH3, TMC6, RPS6KA2, IFT81, SYDE1, ACER3, SORT1, ADGRG1, GASK1B, LDLR, MKI67, ST6GALNAC2, NUP50, TRIM63, UNC45A, ITSN2, TPBGL, RAVER1, PYGL, CHAF1B, PPP1R3B, DUSP4,
EMP2, CDC45, CTAG2, STX3, POC1A, RBM38, TES, MAPKAPK2, SCYL2, SVEP1, KCNH1, NCAPD3, TRIM62, TUBGCP3, CHMP1A, WIPF1, DTL, PPP1R16A, IL17RA, PRKCZ, ARHGAP19, RAP1GAP2, ARHGDIA, SPAG5, ZNF430,
MCM10, SPC24, EMB, TPX2, NFKBIB, FEN1, CPNE8, OCA2, PKP4, LMF2, CFDP1, CENPF, ZNF134, ENPP4, MYO1B, NUSAP1, RRAGC, PKN1, HNMT, ANGPTL2, TBC1D7, HSPA1B, ICAM1, PSEN2, IDI1,
LONRF1, PIP4K2A, HOOK2, FBXL12, ZC3H13, IRX2, PBK, TGFBRAP1, INPPL1, NDC1, PIK3CB, PPP1R15A, ATP6V1B2, ZNF749, SIVA1, TAMALIN, EVC2, MMP8, BBS5, PRMT2IP, GFM1, TDRP, KIF18A, MTHFD1, RNF19A,
KIF20B, BTBD1, CALM3, LAMA1, PRDM13, COL19A1, VMA22, BCL2A1, TRAK2, FSTL5, POLD3, FMN1, SMC4, APBB2, UPP1, ITPK1, DTYMK, FANCA, RFC5, GM2A, METTL23, ANLN, STX7, MAFF, INVS,
DONSON, HOXA10, PRAME, DHDDS, FOXM1, GTSE1, NUP62, ZNF518B, DMD, FAAP100, ZNF532, AIFM2, SORL1, JPT1, EVI2A, CTSK, SETDB2, DAPK1, COPE, TENT5A, CALM1, RFLNB, GNPTAB, TOP2A, PRRG4,
RELL1, ENTHD1, PI15, FANCB, BATF, CDC37, PCLO, SEPTIN9, MRPL41, TPPP, CYB5R2, GDPD5, MYO1D, CRY1, ZNF530, ARHGAP11A, MOB1B, CEP89, KANK2, CHD1, EIF4A3, MYO10, TNFRSF11A, AHCYL1, CAMK4,
LY6E, CREM, ADRM1, ATP6V1C1, NARS2, PLEKHA5, OSTM1, THBD, LRRFIP1, BNC2, COG1, DIP2C, PAAF1, DHX15, LAP3, NR2C2AP, USP53, DOCK7, POLR1B, SLC25A25, NCAPH2, ACP5, CENPI, KNTC1, GRSF1,
ITPRIP, FNDC1, IRS1, MDGA2, PGP, TRAIP, HROB, ZBTB38, NR4A3, CYB561A3, NAPG, SLC16A10, NXN, PRPSAP1, HMCN1, RNF169, PTPN3, RRAGD, RB1, MPZL1, HSD3B7, EGLN2, PIP4K2C, RXRG, SRP68,
SLC31A1, DSN1, SNX10, PTPN18, GSN, CKAP2L, MFSD6, CDK5RAP2, CRACD, STK32C, TRAF3IP2, PNMA6A, FIG4, SAPCD2, PHC2, SYNGR2, TOMM40, GOLGA4, RAB7A, NFATC2IP, ADCY8, PIMREG, SUV39H1

Study: GSE213588
